# HCN3

Organism: Homo sapiens
Source: Harmonizome dataset LINCS L1000 CMAP CRISPR Knockout Consensus Signatures
Set type: gene perturbation
Association: gene-gene associations by differential expression of gene A following perturbation of gene B
Measurement: gene expression by L1000 assay

hyperpolarization activated cyclic nucleotide gated potassium channel 3. This gene encodes a multi-pass membrane protein that functions as a voltage gated cation channel. The encoded protein is a member of a family of closely related cyclic adenosine monophosphate-binding channel proteins. Alternative splicing results in multiple transcript variants. [provided by RefSeq, Aug 2012] (NCBI Entrez Gene Database, 57657)

Increased expression (250):
CHAC1 IL1RN CRYAB ADO PLAAT3 SPRED2 HSPA1A SLPI ASS1 H2AC6 IFI27 WDR7 UCHL1 DEFB1 DEPP1 TSPAN8 SCEL FIS1 CYB5A ATF3 MX1 IFI6 NRBF2 STC2 SERPINB2
FABP5 GPX3 SLC1A1 FGB H2BC12 KLK10 TM4SF1 FGG THBS2 GLDC XIC CHIC2 IPO13 NPY1R CRCT1 RHOD ZMAT3 IFIT1 AQP3 DNAJA3 KRT14 KLK11 MALL MAFF NEU1
LAMP3 GPRC5A G0S2 NUDT9 H2BC5 DDIT3 AK4 PPP1R1A CPEB1 ECM1 UPP1 ADM CLTB PMAIP1 LBH SPRR3 PPL EIF2S3 GSPT2 PPP1R15A VPS4B GEM S100A7 AREG CXCL8
TNFSF10 PDZK1IP1 IFIT3 SPRR2B PPBP SARS1 EMP1 LCN2 ZIC1 RALA NOTCH3 KLK13 ADH1B VWA5A HMOX1 CRK IGLL1 AMDHD2 CRNN GARS1 MVP IGF1R SNHG32 EGR2 TXNL1
TRIP6 CDH1 PAMR1 DUSP5 HILPDA RPS26 CYP1B1 TAF10 TIPARP FGFR1 TTC39A PI3 SPINK1 COX7A1 RHCG CP TAGLN2 OSBPL9 AHNAK2 TRAPPC6A GAL TFPI PHLDA1 MAL ASNS
POLR2J LCP1 ATP6V1F CSRP2 SPRR1B GADD45A ELL2 STYXL1 BAMBI H2AZ2 BBOX1 NARS1 NOL3 ARL8B SLC25A16 CNOT4 HDAC9 ARHGEF6 ATP6V1H PHLDA2 PHLDA3 STK39 EFEMP1 GABARAPL1 TM4SF4
RAB8B PPP2R2A DNAJB1 FLRT3 MAFB ALDH3B1 ISG15 SOD3 IL7R RRAD ZNF271P ZNHIT1 DCN ARTN HOMER2 PF4 C1orf54 FAM222B RPS27L BUD31 AKAP12 ALDH1A3 ARPC1A JPT1 BST2
CNPY3 DNAJB2 EHHADH TSLIG3A PLBD1 TSC22D2 OXTR SERPINB8 GDF15 HERC6 HUS1 TMEM140 SP110 SLC18A1 KDSR PRRG1 PAPSS2 LYRM4 HTR2B ADAMTS1 SPRR1A GALNT14 PRKAR2B GPC3 RNF141
MRPS11 PHACTR1 PCCB STAT3 AKIRIN1 CDKN1A RFTN1 UGCG TGM1 TACSTD2 MUC5AC RBM47 NUDT4 POLR2J2 KRT13 SERPINB3 DDX11 OLFML2A TPST2 PREPL MAP1LC3B TSPYL5 PSMB8 GTPBP2 S100A14
TXNL4A BIRC3 IL6R CLEC3B ABHD4 FXYD2 CCN5 HMGA1 SERPINB1 NRN1 CYP4B1 H2AC25 ADAMTS5 TNFRSF12A ARHGEF2 SERPINB4 SFRP4 SSR3 BPGM SLC2A1 BEX4 SPRY4 CTH EGR1 ATF4

Decreased expression (248):
HERPUD1, DLK1, HS2ST1, MAGEA3, ID1, DHRS2, SERPINA1, GRIA2, PAFAH1B1, LYZ, PCP4, COL4A5, TMEM158, CPA3, OLFM4, PTPRN2, MAGEA12, ADAMDEC1, PBX1, HHEX, S100A4, SNX7, PRKD3, MEIS2, RPS4Y1,
CPE, SRGN, SLC24A3, CXCL9, MAP7, SLC38A1, MERTK, CHKB, CD40, GOLM1, COL4A6, AGPAT5, NELL2, KRT18, C1QA, SLC25A24, PMP22, STXBP2, TBX3, SLC26A2, ACSL5, HMGCS2, EXPH5, ARNT2, SAMSN1,
RHOBTB3, SNAI2, CD320, TGFB3, SAP30, ENC1, UGT2B17, FERMT1, PAN2, LGALS1, DNMT1, RIN2, CCND1, LGR4, CSGALNACT1, TGFBI, MDFIC, TENT4A, AMIGO2, MBOAT2, MS4A6A, FBN2, PCSK1, TXLNA, C1QB,
ZNF652, SPOCK1, TRIP13, DEFA5, TXNIP, BCHE, FUBP1, TYMS, KRT8, TPSAB1, CTSC, KRT20, MNDA, FOXF1, CXCL11, PDE4D, TGFB1I1, GZMB, CHN1, IRAK3, POSTN, ROR2, IL10RA, PRAME, ZBTB20,
TFF3, BTBD3, FZD2, GBP1, LOXL2, LSS, FGFR2, HPGD, CALML4, MAD2L1, EDN3, MBOAT7, SPARC, CERK, PDE8A, PLXNA1, NBPF10, FABP6, LAMA4, GOLGA8A, REV3L, PTCH1, KIF20A, ID3, PRKACB,
NTRK2, TGFB1, FCGBP, EDNRA, MARCKSL1, C3AR1, COQ2, NR2F1, HEPH, EFHD2, DMXL2, SELENOP, CLCA1, RXYLT1, SUB1, IFT81, HEY1, PTGER4, RHOB, OXCT1, FLNA, COL6A2, DAP, CD70, PRDX2,
SLC6A8, KIF18B, CD14, RTN1, NUP160, RGS1, SVIL, NTS, CXCL10, SEC23A, SI, COL15A1, FBXO5, SLIT2, ZNF266, PEG3, FGFR3, DEK, ELP1, PLN, TCF7L2, BTG3, CACNB2, HCLS1, WT1,
SLC37A4, DACH1, KCTD14, MTMR11, PSRC1, ISOC1, TFDP1, HSPB1, SAXO6, INSIG1, GPR161, UTP18, OTULINL, AIMP1, CYFIP1, SOX12, SLC26A3, COL1A2, GNA11, CHST1, SYNM, GATA2, ALOX5, MSX1, CPB1,
MS4A4A, SNRPB, TOP2A, CDC42EP3, ICMT, PRR15L, AXL, SLC16A1, DES, MARCKS, CLEC7A, NIPSNAP2, TSPAN5, TARDBP, MAN1A1, NID1, FZD6, RAPSN, LAMB1, IARS2, SCD, HYOU1, FANCL, KCNN4, THAP12,
HLA-DMB, FBXO21, ZEB1, ATXN1, LMNB1, ELAPOR1, FCGR2A, PLXNB1, ELANE, PLPP3, TBL1X, REV1, NACC2, MARCHF1, RPS6KA5, TMEM106C, KLHDC2, HDAC1, NPM3, SNX10, HNRNPM, RANBP1, HNRNPR

Link: https://ncbi.nlm.nih.gov/gene/57657
